# Divergent Erf3 Upf1 Uorf GSE126385 1

Organism: Homo sapiens
Source: Enrichr library RNAseq Automatic GEO Signatures Human
Set type: genes differentially expressed between conditions of a GEO RNA-seq study

Up-regulated or higher (250):
ABHD4, AC125232.1, ACTG1, ADAP1, ADIRF, AFMID, AHNAK2, AIF1L, AIRIM, AKAP12, AKT1, APRT, ARRDC2, ATF3, ATF4, AZI2, AZIN1, BAG1, BCL2L13, BCL2L2, BDNF, BDP1, C20orf96, C6orf62, CA11,
CACUL1, CAMK2G, CAVIN1, CCDC137, CCNB1IP1, CCNI, CD44, CDK6, CELF1, CES2, CLU, CLUH, CNBP, COTL1, COX6C, CRCP, CRIP2, CROCCP2, CSNK1G1, CTD-2550O8.5, CUX1, CYP24A1, DAP, DAP3, DBNDD1,
DDI2, DDIT3, DEDD2, DFFA, DNAJB1, DOC2B, DST, DUSP3, DYNC1LI2, EARS2, EEF2, EHD2, EIF1, EIF5, ENTR1, FBXO9, FNTB, FOXK1, FTH1, FTL, FYRD1, GABARAPL1, GATAD1, GATAD2A, GDF15,
GIT1, GMFB, GOLGA2P7, GPRC5A, GPT2, GRK5, GUF1, HAUS2, HDAC11, HK1, HLA-E, HSP90AA1, HSPD1, ID1, ID3, IFRD1, IL18, INTS13, IRAK1, IVD, KCNH3, KIAA1191, KITLG, KLF6, KLHL18,
KMT2C, KMT2D, KPNA4, KPNB1, KXD1, LETMD1, LIAS, LRRC37A4P, LRRC75A, MAP1LC3B, MAPK9, MAPT, MBD6, MED29, MID1IP1, MKNK2, MLF1, MRPL49, MRPS18B, MRPS27, MRPS31P5, MT-CYB, MTCH1, MTMR4, MUC12,
MXI1, MYC, MYH14, MYO1D, NCBP2, NCS1, NFAT5, NGFR, NGRN, NIPSNAP1, NPLOC4, NSMF, NT5C2, OAZ1, OPTN, OSBPL5, PCNX2, PDP1, PDRG1, PDXK, PEA15, PFKFB3, PIM3, PITPNA, PNRC2,
POFUT1, POLDIP3, POLR2M, PPIF, PRR14L, PRR5-ARHGAP8, PYCR1, RAB25, RABEP1, RAC3, RALGDS, RGS2, RHOD, RIOK3, RNF187, RP11-1415C14.4, RP11-298I3.5, RP11-466H18.1, RP9P, RPL12, RPL13A, RPL22, RPL23AP82, RPL34, RPL37,
RPL37A, RPL7L1, RPS12, RPS19BP1, RPS20, RPS29, RPS3A, RRM2, SAE1, SARS1, SEC22B, SELENOW, SEPTIN2, SEPTIN3, SEPTIN7P2, SETD5, SFXN3, SGTA, SHTN1, SLC25A32, SLC25A6, SLC35G1, SMG1, SMG5, SMG7,
SND1, SPEN, SQSTM1, ST6GALNAC6, SYT7, TAB1, TAF1D, TCAF1, TFE3, TGFBR2, THG1L, TMC5, TOMM20, TPD52L2, TPM3, TPT1, TRIB1, TRIM16, TRMT61A, TRNP1, TTL, TTLL7, TUBA1A, TXNL4B, TXNRD1,
UBC, UBE2W, UBXN2B, UFM1, UNC119B, UPF2, URM1, USO1, VAPB, VAV1, VIRMA, WDR74, WWC2, XPOT, YDJC, YKT6, YPEL2, YWHAG, ZBTB21, ZFAND1, ZFAND2A, ZNF317, ZNF638, ZNHIT6, ZSCAN32

Down-regulated or lower (250):
FARP1, H2BC15, HNRNPR, ITGB1, H1-0, ZNF286A, EIF2AK2, PPP1R12A, DDX3X, KIAA1328, AP2B1, RPN2, NOPCHAP1, MTOR, PARD6B, CSE1L, AC009299.4, RPL9P7, ATXN3, VPS36, SCD, CYSLTR1, EID1, AC073333.1, ENC1,
LIG1, HNRNPU, SPAG5, TMEM45A, ITGA6, EHMT2, PGK1, DUSP6, PTPN14, H2AC4, RAD23B, SPTBN1, RUNX1, ANKHD1, ATP9B, HHLA1, PLEC, LENG8, GNB5, TPX2, TNS4, NUP188, FAM3C, POLR2A, MACF1,
PARP4, HNRNPM, STMN1, PIEZO1, YAP1, NUCLEOLIN, TRIOBP, FLNA, DOCK7, SNX5, TJP1, NCAPD2, ACTB, HAS3, TMEM106B, ANKH, NR2F1, ADAM10, RP1-34B20.21, HARS1, SLC25A3, ANKRD30BL, HAPSTR1, PDE12, MT1E,
CBX5, CPNE1, KDELR2, RPAP2, FRK, SPCS3, TRIM28, MORC4, GNG12, CLIP1, RBM14, SMURF2, LAMA5, OR52D1, SF3B1, MCCC2, DCBLD2, SLF2, TRIP12, SFPQ, RNF141, LRRC58, SLC7A6, UHRF1, HINT3,
LRRK1, PLAUR, TMPO, MT2A, SULT1B1, BCLAF1, ATP5F1B, MALT1, TNFRSF6B, PXN, HMGA1, HNRNPA3, TEAD1, MRPS30, SLC20A1, ASTN2, ASPM, PRPF8, MCM4, ITGB4, GSPT1, RBM5, ELK3, DDX5, SRSF6,
BCAR3, HEXIM1, NUCKS1, SERPINB9, PATL1, NOP56, DDX21, ITGA3, SIAE, H2BC7, IARS1, EGFR, EIF4EBP2, HNRNPL, KHSRP, TOP1, MYH15, VCAN, HUWE1, CRTAP, ANLN, MAPRE1, CCND1, ETV1, MTUS1,
HNRNPA2B1, NBN, SACK1A, ORC4, CKAP2, PARP1, TACC3, PILRB, SART1, SEC23IP, LAS1L, ARL1, KIF23, BUB1, TNRC6A, SNRNP200, LDHA, ABCA7, CMPK1, TRA2A, ARPP19, TSPAN14, SATB2, HMGB1, NKTR,
HLA-DQA1, ADAM19, LUC7L3, ZBTB20, FH, APLP2, SOX9, APOBEC3C, DNMT1, VPS54, G3BP1, TCF25, MDC1, UPF1, ACTR2, ADAR, YRDCP2, CD109, ARPC1B, TNRC6B, RP11-1070B7.1, CAPN2, IER3, UHMK1, TMEM131,
MCM3, VMA21, SPRY4, ARL6IP1, ANKRD36, FBXL5, PLCG2, TRIM22, NUP88, CHPF, GAS6, MAT2A, KPNA2, CEMP1, AGRN, ATP2A2, ADGRF1, CCNB1, TBC1D8, ITPRIPL2, ASPH, NUP210, MCM5, HMGA2, AC010970.2,
TMEM107, BLOC1S6, SLC25A39, CDCA2, CRIM1, DDX47, SYNCRIP, TPR, PSMD6, CFLAR, MIPOL1, KYNU, SRSF1, ADGRA3, AXL, CDCP1, HECTD1, EFR3A, CSNK1A1, HNRNPH1, PTPN12, NAV3, ZFAND5, NT5E, ARHGAP11A

Study: GSE126385
